SA-1921574
Homo sapiens, Enrichr library LINCS L1000 Chem Pert Consensus Sigs

Set type: genes differentially expressed after treatment with a drug or compound
Resource: https://maayanlab.cloud/sigcom-lincs/#/Download

Up-regulated or higher (245):
AASDHPPT, ABL1, ACAT1, ACSL1, ADA2, ADAM9, ADAMTS1, ADCY1, ADCY9, ADGRL2, ADH1B, ADNP, AGTR1, AIMP2, AKR1B1, ALDH1A2, ALG8, ANKRD11, ANPEP, AP5M1, ARHGEF3, ARMCX1, ASAH1, ASRGL1, ATMIN,
ATP8A1, ATXN1, AVL9, BACE2, BACH2, BBOX1, BPTF, CAMK2N1, CD209, CD55, CD8A, CD93, CDC20, CDC25B, CDH11, CDH6, CDK14, CHGB, CHST10, CHST2, CISH, CLU, CNDP2, CNN3, COL4A5,
CPB1, CREBBP, CXCR2, CYP1B1, DACH1, DAP, DCLK1, DNAAF5, DOCK10, DPP4, DPYD, DPYSL2, EFHD1, EFR3A, ELMO1, EMC2, EMX2, EPB41L3, ERMP1, F13A1, FAM3C, FBXL7, FCGR2C, FSTL1, FZD2,
GABRP, GALC, GALNT14, GALNT3, GATA3, GNAQ, GNAS, GNE, GNLY, GNS, GREB1, GSTT1, GULP1, HLA-DQB1, HNMT, HOXB6, IGFBP5, IKZF1, IQCE, IRS2, ITGAE, ITK, JCHAIN, JMJD1C, KAZN,
KCTD12, KDM5D, KDR, KRT19, KRT7, LAPTM4B, LBH, LCK, LDB2, LEF1, LIPG, LMNB1, LMO2, LPIN1, LSS, MAFB, MAN1C1, MCFD2, MCOLN1, MELK, MFF, MGAT2, MOB1A, MRPS30, NARS2,
NCOA2, NEO1, NID1, NPY1R, NRCAM, NRP1, OLFML3, OPN3, OSBPL10, OSBPL3, OSBPL8, P2RX5, PAK1, PARP2, PAX5, PAXIP1, PCCB, PDGFD, PDZK1IP1, PELI2, PHLDA1, PICALM, PIKFYVE, PLAAT3, PLAAT4,
PLAT, PLCB1, PLK2, PLSCR3, PLXNC1, PNMA8A, PODXL, POSTN, PRKDC, PTGER4, QPCT, R3HDM1, RAC1, RAI2, RAMP3, RBP1, RCAN2, RCBTB1, RCBTB2, RECK, REG1A, REG1B, REG3A, RERE, RFK,
RFTN1, RNF144A, RNF38, RNF6, RPA3, RPS4Y1, RPS6KA2, RRS1, RTN1, RTP4, S100A11, SALL1, SCG2, SEC14L1, SERPINA1, SERPINB2, SERPING1, SGPL1, SH3BP4, SH3YL1, SLC47A1, SLC75A1, SLC7A1, SMYD2, SNX1,
SOCS2, SORL1, SOS2, SPON2, SPP1, ST6GALNAC5, STAB1, STC1, STX3, SUN1, SYBU, SYNE2, SYT1, TACSTD2, TCTA, TEK, TGFA, TGFBR3, TGIF1, THBS1, TLE4, TLR4, TMEM131, TMEM158, TMEM176B,
TMX4, TRAPPC8, TRIB2, TRIM22, TSEN2, TXNDC9, UBE3C, UBR2, VCAN, VLDLR, VPS4B, WDR7, ZFAND5, ZIC1, ZMAT3, ZNF146, ZNF185, ZNF217, ZNF318, ZNF532

Down-regulated or lower (247):
KYNU, NQO1, AK4, COX7C, AKR1B10, HMGCS2, LGALS2, IFRD2, TFPI, APOD, LTBP3, TAGLN2, PCID2, RGS20, EFNA1, G0S2, RGCC, NINJ1, SYNJ2BP, KRT13, PLOD2, P4HA1, EEF1D, TFF3, SPRR1B,
PLP1, AREG, HBEGF, GNAI1, CXCL10, GAL, GRAMD1C, LTBP1, DNAJA3, DIO2, HSPA4L, DCX, PRB3, THBS4, LY6H, BIRC5, ANXA10, ALDOA, CHI3L1, ATF3, PHLDA2, SULT1A1, HSPB8, ADGRG6, HMOX1,
IRF7, MATN2, HERC5, ETNPPL, MT1HL1, SLC25A6, BMP6, ISG20, KLF5, CASP4, GPX2, SUSD5, STOM, SPARCL1, F2RL1, IL36G, EREG, CHIT1, PTPRZ1, TMEM45A, ERGIC3, ENPP1, RPS6KB2, MT1F, ACSF2,
CFD, SDC4, S100B, CXCL8, IFI27, LAMB3, KDELR3, NKX3-1, OASL, BCL2A1, SPINK5, DRAP1, SRPRB, CHRDL1, SRSF6, IER3, SPRR3, DCK, SPRR1A, ADA, COQ8A, BANF1, TFF2, EIF1AX, STXBP2,
AZGP1, PITX1, VNN1, RPL36, RPL35, PSCA, CREM, RER1, OAZ1, ME1, ISG15, TNS3, NIP7, BAALC, SCO2, CCRL2, MT1M, EPHX1, FERMT1, RHCG, SCRG1, AMDHD2, VSIG4, TSPAN13, PTP4A3,
MMP1, POLD4, ACOT9, SLC4A4, CRCT1, CFH, EPHA3, MAFF, HPGD, SORBS1, PJA2, EIF3G, EHBP1L1, P2RX4, DUSP2, FABP7, STAT5B, AQP4, FTH1, MMP13, HSBP1, RPL14, S100A9, ICAM3, PTGDS,
PLEK2, RAB20, TF, NFKB2, RELB, MAGED2, CD34, GSTP1, YWHAE, GTPBP8, TSPO, GUK1, ICAM1, HOMER1, LTB, VAMP8, MMP28, RNF128, PABPC3, CCK, BIRC3, SOD2, TPM4, IGLL1, HINT1,
TRAM1, COMP, NPR3, OAT, ZC3H12A, FOXC1, DCUN1D4, DSG1, HAMP, S100A7, SPINK1, LBP, CPT1A, RGS1, COL2A1, RPL15, PI3, ALDH3B2, STX1A, MUC5AC, TMEM47, TRADD, VCAM1, RNF167, JUNB,
RPL35A, CD83, NRIP3, PRR7, ALDH18A1, CRP, CSRP1, SELENOW, SLC25A28, AOC1, IL1RN, COX4I1, NRN1, METRN, NKX2-2, ARG1, F12, ARFIP2, TGIF2, MCUR1, PLLP, PDE4B, MYOM1, PRKCZ, PCK1,
TXNIP, TM4SF5, IGHMBP2, AVPI1, CDH19, SLC2A1, GOLT1B, SELL, SERPINB1, ORM1, EEF1A2, LAGE3, SPRR2B, DNAJB1, OPHN1, LGMN, PLA2G15, PMP2, NSA2, LY6D, C5, EIF3E
